Gene list: KLF3 KO MOUSE GSE35592 CREEDSID GENE 2672
Species: Mus musculus
Database: Enrichr library TF Perturbations Followed by Expression
Study: GSE35592
Set type: genes differentially expressed after knockdown, knockout, mutation or overexpression of the named gene
Resource: http://www.ncbi.nlm.nih.gov/geo/

Up-regulated or higher (337):
Abcc1, Abcc9, Abcg4, Abhd5, Acadl, Acadsb, Acot2, Acot7, Acot9, Acp5, Acss1, Actr8, Adam9, Adap1, Adcy7, ADH1A, Adra2b, Agpat4, Agtpbp1, Ahnak, Aip, Akna, Alox5ap, Amn1, Ankib1,
Ano1, Anxa2, Anxa5, Anxa7, Apol6, Aqp3, Arap2, Arfgap3, Arhgap10, Arhgdig, Arhgef1, Arl15, Arl8a, Artn, Asb17, Atg4b, Atl1, Atp10d, Atp11b, Atp6v1e2, B3gnt3, Bag1, Baz1a, Bbs10, Bnip3,
Brca2, Bzw2, C1qtnf12, Capg, Casp7, Cast, Castor1, Cbr1, Ccdc141, Ccng2, Cd2ap, Cd37, Cd55, Cd99l2, Cdc42ep4, Cdkn1a, Cecr2, Cenpw, Cep104, Cep120, Cep97, Cfap57, Chga, Cish, Ckap2,
Cklf, Clcn6, Clic1, Cmpk2, Cmtm4, Cnot12, Cog1, Colec10, Cox11, Cpm, Crip1, Crip2, Crtap, Cryz, Ctnnal1, Cttnbp2nl, Cyb5r1, Cyp39a1, Dcn, Dctn6, Dffb, Dkkl1, Dnph1, Dok4, Dync1li2,
E2f2, Ehbp1l1, Eif1b, Eif2ak3, Elavl3, Elmo3, Eml2, Entpd7, Epha8, Eps15l1, Ermp1, Ezr, Fahd1, Fam114a2, Fam220a, Fam89b, Fbxl13, Fbxl2, Fbxo10, Fbxo48, Fdx2, Fgr, Fn3k, Folr2, Fras1,
Frrs1, Galnt10, Gas6, Gcnt1, Gkap1, Glipr2, Gng2, Golga7b, Gpr150, Gprc5a, Gsk3a, Gss, Gsta3, H1f0, Hipk3, Hpd, Hspa4l, Hydin, Ifi27, Ifi35, Igfbp1, Immp2l, Ip6k2, Iqgap1, Isg20,
Itgb1bp1, Itpka, Jpt1, Kctd20, Kdelr3, Kdm4c, Kif21b, Klf3, Klf8, Klhl2, Krit1, Larp4b, Ldb1, Lgals3, Lilra6, LILRB1, Lilrb4a, Limd1, Limk2, Lmna, Lrwd1, Lsp1, Map3k1, Mapre2, Mboat1,
Mboat2, Mfap3, Mgst3, Mical1, Mir142, Mir144, Mir15a, Mir15b, Mir300, Mir380, Mir451a, Mir495, Mir543, Mob3a, Mppe1, Msn, Mthfr, Mtmr1, Mtmr9, Myh7b, Myl7, Myo1d, Myo1f, Myo1g, Myo5a,
Nab1, Nde1, Nebl, Nelfcd, Net1, Neu3, Nr1i3, Nrbp2, Nrip3, Orc1, Osbpl1a, Osbpl3, Osbpl8, Osbpl9, Otud1, Pabpc1, Padi2, Pak4, Paqr6, Parp4, Pawr, Pdia2, Pdlim1, Pepd, Pfkp,
Pgam5, Ggt1, Pi4k2b, Pld3, Plec, Plek2, Plekha2, Plekhm3, Plp2, Plxna2, Pms2, Pnma1, Ppdpf, Ppp1r9b, Prelid2, Prr13, Prune2, Psmb5, Psmf1, Ptdss1, Tep1, Ptgr3, Pmp22, Pycr2, Ralgapa2,
Rap1gap2, Rapgef4, Rbms1, Reep5, Rgcc, Rhbdf2, Rhoc, Rhpn2, Rnasel, Rnf19b, Rnh1, Rpl14, Rragd, Rsad2, Rtn4, S100a10, S100a8, S100a9, Samd9l, Sema3a, Setd3, Setd4, Sgcb, Sgms2, Shisal2b,
Shroom2, Sidt2, Sike1, Simc1, Slc25a24, Slc26a1, Slc2a4, Slc35g1, Slc52a3, Slc66a3, Snx15, Socs2, Sowahc, Sox11, Sparcl1, Spi1, Sun1, Svip, Syf2, Syne3, Tapbp, Tbccd1, Tfcp2, Thsd7b, Tinagl1,
Tm2d2, Tmem123, Tmem134, Tmsb10, Tmx4, Tppp3, Treml2, Trim13, Trpm6, Trpv2, Tshz1, Tspan14, Tspo, Tspo2, Tube1, Txnl4b, Ubash3b, Ube2j1, Ube2w, Uck2, Unc13d, Upf1, Usp44, Uvssa, Vasp,
Vezt, Vim, Wbp2, Wdr81, Wdr91, Whamm, Xist, Zdhhc2, Zfp28, Zfp62, Znhit6, Znrf2

Down-regulated or lower (180):
Abcb4, Aebp1, Alox12, Amot, Angpt1, Aqp1, AQP12A, Aqp9, Dok1, Atp2a3, Bbs7, Bin2, Bmp2, Braf, Btnl10, Ccr3, Cd226, Cd5l, Cela3b, Cenpt, Chst11, Clec1b, CMAHP, Cnn2, Col6a3,
Cops2, Cox6b2, Crtc3, Ctsf, Cuedc1, Dapk2, Dapp1, Dcaf12, Dcaf6, Ddx3y, Dennd2b, Dnajb2, Dusp16, Dzip1, Eef2k, F2rl2, F2rl3, Fbxw5, Fhl1, Fli1, Fnip2, Fosb, Gadd45a, Galnt1, Gcsam,
Gfap, Glcci1, Gnaz, Gp1ba, Gp5, Gp9, Gpr65, Grap2, Gstm5, Gucy1b1, GVINP1, H4c12, Hif3a, Hpgd, Htra2, Ifnl2, Ikbkg, Ints6l, Iqsec1, Irag1, Itga2b, Itga6, Itgb3, Jun, Kcnj5,
Kdm5d, Klf2, Kmt5c, Lat, Ldlrad4, Lrrc4, Ltb4r2, Ly6g6f, Ly86, Lyve1, Macf1, Maf, Mapk6, Med12l, Mmrn1, Mob3c, Mpc2, Mpl, Muc13, Muc20, Myct1, Myl9, Myom1, N4bp2, Naaladl2,
Ninl, Nlk, Nphp1, Nrgn, P2rx1, Pbx3, Pde3a, Pde5a, Pf4, Phlda3, Pik3cg, Pik3r1, Pkhd1l1, Plaat3, Plek, Ppbp, Ppm1e, Ppp1r13b, Prkca, Prkcq, Prnp, Prokr1, Pros1, Ptprj, Rab27b,
Rasa3, Rasgrp2, Rgs10, Rgs18, Ro60, Rsu1, Runx1t1, Ryr2, Sap30l, Scamp1, Cd36, Septin1, Serpinb10, Serpinb2, Serpine2, Slamf1, Slc2a3, Slc30a1, Slc35d3, Slc4a5, Slc6a3, Slc6a4, Snrpd1, Srgn, Sry,
St7, Stk10, Ston2, Susd4, Tac1, Taf9b, Tbxas1, Thbs1, Timd4, Timm21, Timp3, Tmem258, Tmem40, Tmem86b, Tmod3, Tnfsf14, Tnik, Traf5, Treml1, Trpc6, Tspan18, Tspan2, Tspan32, Tuba8, Uty,
Vsig4, Vwf, Ypel4, Ypel5, Zyx
